Organism: Homo sapiens
Source: Harmonizome dataset LINCS L1000 CMAP Signatures of Differentially Expressed Genes for Small Molecules
Set type: small molecule perturbation
Association: gene-small molecule associations by differential expression of gene following small molecule perturbation
Measurement: gene expression by L1000 assay

Increased expression (166):
TREM1 PPIF KRT15 SCPEP1 CYCS SGK1 SOX4 PMAIP1 CCR1 MAP9 SFN PNMA8A TP63 TNFSF10 RGS2 PTGER4 NFKBIA ZNF304 KRT14 ZDHHC11 CD24 MS4A4A DNAJB9 HLA-DQA1 TFPI2
MARCKSL1 FXYD2 TRIM29 GADD45B SPATA20 GUCY1A1 RP2 SLC25A4 ATF3 SLC7A7 DUSP1 CRIP1 ADAMTS5 ENPP4 OAT PTN GPM6B BTG2 DLD GCH1 TOB1 DST ALDOB PLAAT4 EGR2
NDRG1 LAMP3 ATF5 GLUL DDIT4 FOXO4 MAF IGFBP7 NKX3-1 DEPTOR PSAP P2RY13 YTHDF1 KRT19 CITED2 TMSB15A TMEM45A CCL8 SLC6A8 PLEKHF2 CPM NRIP3 DCN MICB DSP
ATMIN KRT6A LUM HOXA5 FASTKD5 ZNF12 HSPA6 GIMAP6 CD48 SNAI2 CXADR ZNF331 SDC4 SIK1 CEBPA GATA2 TACSTD2 S100A13 HEXIM1 NEU1 SERPINB5 ANKRD10 MMP7 LGALS3 VTCN1
S100A8 CLEC2B LCP2 CD59 PAEP MAFB PGK1 GSPT2 CXCL9 CCL5 ADIRF ADAMTS1 ISG15 ASPN PLAU TAX1BP3 BEX4 CD163 ID1 SNX10 AZGP1 BHLHE41 FXYD3 CSTA ADH1B
HMGN5 ADA2 GSTM3 GPNMB GAS1 CD52 CCNE2 DEFB1 NRBF2 CD14 MIR22HG ALDOC TFAP2B CLGN ADO ZNF468 CTSV KRT6B KRT16 CHI3L1 CXCL10 HOXA10 PERP CYP1B1 PLAAT3
S100A2 KCTD12 KRT5 HERC5 CDKN1A KRT17 PRNP SCGB2A2 STC2 PI3 CCL18 1060P11.3 IDO1 S100A10 FBP1 SLPI

Decreased expression (173):
AARS1, ABCC1, ACACA, ADAM10, ADGRG1, AKAP13, AKR1C1, AKR1C2, ANKRD28, ARID1A, ASCC3, ASXL2, BAZ1A, BAZ2B, BRCA1, CAB39, CARMIL1, CCNB2, CCNC, CCND2, CD200, CDK6, CEMIP, CEMIP2, CENPF,
CHD7, CHD9, COL2A1, COL9A3, CREB3L2, CREBBP, CUL1, CUX1, DAPK1, DDX10, DEFA5, DLC1, DYNC1H1, ECD, EPHB2, EPS15, EPS8, ERBIN, EREG, EZH2, FNDC3B, FOXJ3, FRYL, FYN, GABPB1,
GAREM1, GOLGA4, GTF2IRD1, H1-0, HELLS, HERC1, HNRNPDL, HOXC6, HSD17B11, IARS1, IGF2BP2, IGF2BP3, ITGA6, JARID2, KAT6A, KIAA0485, KIF14, KLF6, LEF1, LOC100272216, LRP4, MAN2A1, MARCHF6, MAST2, MBNL1,
MCM3, MCM6, MDFIC, MDN1, MED13, MED13L, MELK, MGLL, MYCBP2, MYH10, MYO10, N4BP2L2, NEAT1, NF1, NFATC3, NIPBL, NOTCH2NLA, NPIPB3, NR2F2, NSF, NUDCD3, PCM1, PDGFA, PDS5A, PHIP,
PHLDA1, PIAS1, PIK3CB, PLCB1, POLE2, PPARG, PPP2R5A, PPP3CA, PRC1, PROM1, PRRC2C, PRSS2, PSD3, PSME4, PTBP2, PTPN12, PXDN, QKI, RAPGEF2, RASA1, REV3L, RFTN1, RGS1, RHOBTB3, ROCK2,
RPS6KA3, RREB1, SASH1, SENP6, SETD5, SLC12A2, SLC7A1, SLC7A11, SMAD3, SPAG9, SPTLC2, ST7, SYNCRIP, SYT1, TBL1X, TBL1XR1, TCF12, TCF4, TCL1A, TFF3, TGFBR2, TIAM1, TIMP3, TLK1, TMEM131,
TMEM87A, TNS3, TOP2B, TRAF5, TRIM33, TRIP12, TSC22D2, UBAP2, UBE3C, UBR4, UCK2, UGGT1, USP13, USP3, USP34, USP9X, WNT5A, WSB1, ZFAND6, ZHX2, ZMIZ1, ZMYM2, ZMYND8

Gene set: BRD-A36630025_-666_SW620_6.0_h_0.35_um
